Organism: Homo sapiens
Source: Enrichr library LINCS L1000 Chem Pert Consensus Sigs
Set type: genes differentially expressed after treatment with a drug or compound
Resource: https://maayanlab.cloud/sigcom-lincs/#/Download

Up-regulated or higher (244):
SCGB2A1, LCK, MOB4, SLC5A6, CEACAM5, UBAP2, CHN2, RGS4, TXN, MAP2K6, MUC4, ZNF395, RRAS2, MYO1B, CPA3, TNFAIP8, ZBTB18, SPTSSA, MARCKS, PDLIM4, LEFTY1, AKR1B10, HEPH, COL11A1, IRF6,
DHRS11, UBQLN2, ATF3, FABP1, GRHPR, MMP7, DEFA6, CLCA4, SLC39A14, FOLR1, PRG2, CTTN, GTF2H5, EGR2, MS4A1, CYP1B1, AP3S1, CD79A, EFR3A, TCTN2, PIP5K1B, FOXN3, CRELD2, METTL5, COL15A1,
MAPKAPK5, TBL1XR1, HAT1, ARL4A, ALCAM, ACSL5, MMP12, CAST, KDM3A, CLC, MMP11, BTG3, PSAT1, ACTA2, ELF3, TEX10, ALDH1A1, SPOCK1, GPNMB, PLEKHB1, S100A10, NTRK2, BAG1, TFRC, KCNJ2,
CTNNA2, EGR3, CEMIP, HOXB7, KRT81, REG3A, CLTA, MICAL2, IRS2, HADH, PIK3CA, BHLHE41, GGCT, ITGB1BP1, YWHAB, CXADR, THOC7, LSM5, MXI1, NUSAP1, SLC16A1, SFRP4, DEFA5, EPS8L3, GCHFR,
COL1A2, E2F2, TCIM, KRT20, OLFM4, ANXA11, NEDD9, NMI, PLAT, HNMT, PRKRA, ATP5MC3, ZFP36L1, FGF2, BIK, VEGFA, PTCH1, SCD, TMEM158, AKR7A2, TPD52, SCGB1D2, CHRNA3, ASNS, ATP10B,
CST1, SCRG1, NEK2, NFATC3, KRCC1, GYG2, GMDS, NDUFB6, SLC26A3, CD1B, FZD6, SEC61B, ANXA1, MAB21L2, MLLT11, PHOX2B, HLA-DOB, REG1A, ARNT2, FAM162A, MKNK2, CNN1, SELENBP1, ADM, MUC16,
C1S, GPX2, LIF, CD44, JAG1, CDH17, CHAC1, FZD5, GABRP, MYLK, COL3A1, SMARCA1, FAIM, CKS1B, SAP30, TIMM9, ALDH5A1, GREM1, RAI14, PID1, PAPSS1, HSPA4, TGIF1, LGALS3, COL5A2,
SLC7A1, SOX9, HSPA2, RUBCNL, TUBB2A, GOLT1B, RBP1, KRT19, METRN, LY96, DAXX, STOML2, NLGN4X, PEX11A, TMPRSS4, SERPINB9, ANO1, TM4SF1, DOK5, OSBPL10, LMOD1, TPM2, IGFBP2, TPGS2, AK4,
SPP1, HERPUD1, CARMIL1, OXTR, RAMP1, STC1, CHN1, RNASE6, GRB7, POSTN, PRKCA, DHRS3, GPA33, SCGB2A2, ALDH1A2, STK39, POU2AF1, GRIA2, STK38L, SHC1, PTPRK, CD1E, SYNM, RPL39L, EPB41L4B,
DYNC1I1, CEACAM7, TGFBI, REG1B, CYB5B, NTS, IKBKE, UBE2E3, TMEM14B, DKK1, SAT1, MBD2, COL10A1, ADO, ACTG2, MELK, S100A7, CD27, SRD5A1

Down-regulated or lower (243):
ABCA8, ABCC10, ABCG1, ABHD17A, ACADVL, ACIN1, ACSL1, ADAMTS1, ADARB1, ADCY9, ADGRG6, ADIRF, AFF1, AHR, ALDH8A1, ALOX15B, ANGPT1, ANPEP, AOX1, AREG, ARG1, ARHGAP29, ARHGAP45, ARMCX1, ASS1,
ATG2A, ATP8B1, BHMT2, BMI1, BRD4, BST2, C1QA, C2CD2, C7, CA12, CANT1, CCDC88A, CCN5, CD164, CD69, CDA, CDK11A, CEBPZ, CELF2, CGA, CLEC2B, CLEC3B, COG7, COL4A2, CPM,
CPVL, CRK, CRP, CTBP1, CTSD, CXCL10, CXCL2, CYBA, DAPK1, DDX39A, DDX60, DHRS2, DHTKD1, DLD, DNAJA3, DUSP1, ECHDC3, EDNRA, EFNB2, EIF4G3, ENG, EPHA3, EXOC1, FAAH, FAM107A,
FBP1, FCN3, FHL1, FLRT2, FLRT3, FLT3, FN1, FOSB, FOXD1, FRMD4B, FRY, GALNT14, GAS6, GNG11, GPX3, GSTM3, GTF3C1, GUCY1A1, HAMP, HERC1, HERC5, HIP1, HLX, HMGN3, HMOX1,
HOPX, HOXC10, HSP90AA1, HSPA4L, HSPB8, HTATIP2, HTRA1, ID1, ID2, IFI27, IFI44, IFI44L, IFIT1, IGFBP4, IL18, IL6ST, IRF7, IRF9, KCNAB2, KCNJ15, KDM6B, KIF1A, KLF2, KMO, KMT5B,
KRT14, LAMB1, LAMP5, LCP2, LDOC1, LGALS3BP, LPAR2, LPCAT1, LSP1, LTBP2, LTBP3, LTF, LY6E, MAN2C1, MAP7, MBP, MGP, MICAL1, MLLT3, MMP2, MN1, MPPED2, MS4A6A, MX1, NBPF10,
NEFH, NID2, NOTCH1, NOTCH2, NOTCH2NLA, NPR3, NPTX2, NYNRIN, PAPSS2, PARP12, PCYOX1, PDE4D, PGGHG, PHACTR2, PHYH, PIEZO2, PIK3CD, PILRB, PLA2G2A, PNKP, PRKRIP1, PROCR, PRR11, PSMB8, PTGER4,
PXDN, QKI, RAB31, RAB8A, RAF1, RBM34, RBPJ, RET, RGS2, RHOB, RUBCN, S100A11, S100A8, S100A9, SERPING1, SETBP1, SIX1, SLC14A1, SLC25A44, SLC26A2, SLC27A2, SLC2A6, SLIT2, SNCA, SORBS3,
SPART, SPATA20, SPG7, SPINK2, SPINT2, SPOCK2, SRRT, SRSF5, SSBP2, ST3GAL1, STAB1, STK10, STK38, STUB1, TARP, TCIRG1, TENM4, TFPI, TFPI2, TGFB3, TGFBR2, TNFRSF25, TOR1AIP1, TRIP6, TSPAN12,
TSPAN13, TTC39A, TYK2, UBA7, UBE3B, UBL3, UBR4, VNN1, WASHC4, WASL, WSB1, XAF1, ZIC1, ZNF160, ZNF394, ZNF721, ZNF91, ZZEF1

Gene set: Basimglurant
